Organism: Rattus norvegicus
Source: Enrichr library DrugMatrix
Set type: genes differentially expressed in rat or human cells and tissues after a compound
Resource: https://ntp.niehs.nih.gov/drugmatrix/

Up-regulated or higher (284):
Stt3b, Ddx24, Mxd4, Mtdh, Rpl35a, Retsat, Pon1, Loxl2, Fyttd1, Mrps33, Cxxc5, Clta, F5, Palm2akap2, Mgst1, Abhd8, Zcchc7, Hao2, Timm10, Acat1, Dnajc3, Vps51, Bnip3l, C5l1, Ran,
Rps20, Mrpl18, Cideb, Psmd2, Tmed9, Srrm2, Rbbp7, Etfb, Pdlim5, Apoa5, Spp2, Maf, Tpp1, C9, Tsc22d4, Timm8a1, Psmb4, C2, Mrps5, Slc38a4, Ugt2b15, Atp5f1c, Nlgn2, Cisd1, Lman1,
Myo9b, Atp6v1c1, Sertad2, Serpina3c, Wfdc2, Ndufs2, Glul, Smndc1, Acsl4, Sppl2a, Apoa2, Egfr, Cops6, Ddc, Atp5f1a, Cp, Rrp7a, Arl8b, Actr10, Zfp36l1, Clpx, Bmpr2, Cib2, Smim14, Tsen34,
Desi2, Cdk19, Clic2, Zfand6, Ceacam9, Apoa1, Etf1, Slc10a1, Fmo5, Inhbe, Cpne3, Ctsl, Tmem256, Ddx6, Dyrk2, Mycbp2, Jmjd1c, Rbis, Klhl24, Pgap2, Hspa8, Man1a1, Tacr1, Use1, Pabir1,
Galnt2, Stat3, Ca3, Jade1, Atp2b1, Tmem176a, As3mt, Apoc1, Rps17, Lamtor2, Pgap6, Rpl6, Slc4a4, Foxa3, Plekhb1, Rps7-ps20, Dnajb9, Oxr1, Spop, Pecr, Ikzf5, Park7, Ubl3, Vamp4, Ncoa1,
Cldnd1, Zfhx4, Sqor, Trio, Idi1, Secisbp2l, Glod5, Lrp6, Ephx2, Enpp3, Dlc1, Cnot7, Ndufs6, Fam162a, HSD3B, Gstt3, Psma6, Akr7a3, Creg1, Tmem150a, RGD1564906, Ndufv2, Eef1b2, Foxa2, Krcc1,
Tcf4, Fam133b, Exosc4, C13h1orf115, Ccnt2, Mrpl43, Auh, Znrf1, Nipsnap3a, Pex5, Wdr37, Ankrd13c, Tmem147, Med1, Vdac3, Retreg1, Sc5d, Cisd2, Rnase4, Mef2a, Churc1, Ak3, Uqcrh, Fgb, Syvn1,
Depp1, Gsta2, Itih4, Adora3, Sert1, Ndufb11, Sod1, Ryk, Acaa2, Farsb, Rida, Zdhhc20, Echs1, LOC679725, Txn1, Qki, Man2a1, Tln2, Prkar2a, Klf9, Lamp2, Nhlrc2, Popdc2, Serpini2, Glrx3,
Cnot8, Zfp148, Rab8b, Ube2g1, Frk, Lage3, Fetub, Scn4a, Prelid1, Mogs, Hibadh, Ybx1, Nme2, Nptxr, Hectd1, Pxmp4, Irf2bpl, Abi1, Atp6v0b, Osgin1, Mtarc1, Akap4, Chst10, Sod2, Paics,
Id4, Mag, Mrps35, Txnip, Emc3, Usp7, Papola, Tmem205, Arg1, Adtrp, Insig2, Pfdn2, RGD1561181, Cpd, Gpatch8, Pdlim1, Mrps28, Banf1, Psmd4, Csde1, Ccl22, Tmem183a, Fabp7, Erlec1, Wsb2,
Atp5mf, Sephs2, Slco2b1, Cblb, SULT1C1, Mtss1, Cyp3a18, Wdfy1, Serpina10, Sult1a1, Kank1, Acadm, Selenoi, Slc25a30, Abcb10, Pts, C5h1orf50, Llph-ps1, Alb, Wdr13, Atp6v1a, Pxmp2, Ahcy, Ube2b, Rbp1,
Psma4, Rps8, Ibsp, Pacc1, Wbp1l, Pcbp1, Nus1, Mmp2, Icam1

Down-regulated or lower (316):
Abcb11, Abcc2, Abcc6, Abcf1, Abhd14b, Acaa1b, Acad8, Acadl, Acads, Acadvl, Acly, Acox1, Acox2, Acsl1, Acta2, Acyp1, Adh1c, Adi1, Adra2b, Akr1a1, Akr1c14, Akr1d1, Alas1, Aldh3a2, Amacr,
Amfr, Anapc2, Aox1, Apcs, Apoe, Araf, Arf5, Asgr1, Asgr2, Asic3, Tat, Atp5f1d, Atp5mc1, Atp5mc3, Atp5pb, Atp5po, Azgp1, Bcap31, Bri3, Bsg, Bzw1, C1qa, C1qb, C3, C4bpa,
C4bpb, Calm3, Canx, Cavin3, Cbs, Ccdc47, Ccl6, Ccng1, Cd1d1, Cd302, Cd74, Cdh1, Cdip1, Cdo1, Cebpa, Ces1c, Cfi, Cldn3, Cmbl, Cmpk1, Col18a1, Comt, Copb2, Cox5a, Cox7a2l,
Cox7b, Cpb2, Cpq, Crem, Csrp1, Ctsc, Cxcl12, Cyb5a, Cyp2a2, Cyp2c11, Cyp2c6, Cyp2e1, Cyp3a23-3a1, Cyp4f6, Cyp7a1, Dgat2, Dhrs1, Dmgdh, Uox, Dpyd, Dpys, Dstn, Dus1l, Dusp3, Ebp,
Eci3, Ehhadh, Eif2s1, Eif2s2, Eif4a1, Eif4e2, Eif5, Ethe1, Fabp1, Fads1, Fads2, Fah, Fahd1, Fam98a, Fasn, Fbp1, Fbxw5, Fcna, Fmo1, Ftcd, Fth1, Furin, G0s2, Gamt, Gbe1,
Gc, Gck, Gckr, Gdi2, Gjb1, Gls2, Gne, Gnmt, Grhpr, Grpel1, Gstm1, Haao, Hacl1, Hadh, Hal, Herpud1, Hp, Hprt1, Hrg, Hsd17b2, Hsd17b6, Hspb8, Hspe1, Immt, Isca2,
Itih3, Itpa, Ivd, Kcna2, Kcnt1, Khk, Pnp, Kmt2b, Kynu, Lcat, Ldha, Ldhal1, LOC120101643, LOC366772, Lrp1, Lrpap1, Map2k5, Mat1a, Mgat4b, Mgmt, Mif, Mpc1, Mpnd, Mpst, Msmo1,
Mst1, Mtch2, Mvd, Mvk, Myh9, Napa, Ndufa5, Ndufb8, Ndufs7, Nedd8, Nit1, Nit2, Npc2, Npm1, Nr1h3, Nrep, Nsdhl, Nsun2, Oaf, Orm1, P4hb, Pah, Papss2, Pbld1, Pccb,
Pck1, Pdia3, Pdia4, Perp, Pgk1, Pgrmc1, Pigr, Pitpnb, Pkdcc, Plbd2, Plg, Pmvk, Polr2i, Pon2, Ppa1, Ppif, Ppp1r3c, Prdx2, Prdx4, Psmb3, Psmb7, Psmc2, Psmd12, Psme1, Pttg1ip,
Puf60, Rab11a, Rai14, Raly, Rbm8a, Rdh11, RGD1309362, RGD1563521, RGD1565157, RGD1565889, Rnasek, Rnf10, Rpl10, Rpl10a, Rpl12, Rpl32, Rps11, Rps15, Rps3a, Rps6, Rpsa, RT1-Da, Rtcb, Sar1b, Sdc2,
Sdhb, Sec11a, Sec22b, Selenop, Selenow, Serp1, Serpina11, Serpina3m, Serpina3n, Serpind1, Serping1, Sigmar1, Slc22a18, Slc25a10, Slc25a25, Slc25a3, Slc27a2, Slc2a2, Slc34a2, Slc66a2, Slc6a13, Slc7a9, Smad5, Smco4, Smpd1,
Snrnp25, Snw1, Sparc, Spcs3, Spon2, Sptbn1, Srd5a1, Srsf5, Ssna1, St3gal6, Stac3, Stap2, Stat2, Sub1, Sult1e1, Sult2a1, Tbca, Tfg, Tfrc, Tmbim6, Tmed2, Tmed7, Tmem126a, Tmem14c, Tmem53,
Tmem97, Tpt1, Tram1, Trir, Tsc22d1, Tsku, Tst, Tubb4b, Ubl4a, Ugp2, Urah, Uso1, Vegfa, Vkorc1, Vtn, Wbp2

Gene list: Ethylene Glycol-3525 mg/kg in Water-Rat-Liver-5d
